Organism: Homo sapiens
Source: Enrichr library LINCS L1000 Chem Pert Consensus Sigs
Set type: genes differentially expressed after treatment with a drug or compound
Resource: https://maayanlab.cloud/sigcom-lincs/#/Download

Up-regulated or higher (249):
SPON2 DUSP6 ACTA2 METTL9 TCEA1 PSMD10 C1S SLAMF1 CENPF MYLK HOPX CD48 PPDPF CRYBG1 NBL1 SST FAM162A TMEM176A S100A9 ACKR3 MEIS1 KAT6B EPHX1 PCSK1N SLC4A4
COMP GSDME AK4 RBMS1 SDC4 SNAI2 MMP12 GBA3 TENT4A MOXD1 FCMR CFLAR DENND2D LMBRD1 TRIO KRT6A HSD11B1 PRDX4 DSP MGAT1 GINS1 LYPLA1 JADE2 KCNK1 CADM1
CLEC2B KANK2 EPYC DTL CRLF1 DLGAP5 HMGXB4 TMEM47 ABCC4 ADI1 RGCC PKP1 ORC1 KIF14 FN1 PAGE4 SPRR3 TIPARP EPHA4 LSR APOC1 PMEPA1 VWA1 CD38 TMPRSS4
SLC2A3 ATP6V1H SFTPB CALML5 NPY APOL1 KRT6B C1QTNF3 GNG7 DCPH1 SERPINA1 RAD51 CLDN10 EDEM1 GCHFR CDC20 RRM2 BIK SEC24A CD46 ITPRID2 SLC16A1 PDIA3 PENK PERP
CDH1 NRIP1 GPER1 EPHB2 PON2 TLK1 SLC1A2 HMGA1 CDKN2A SFTPA2 EFNB2 DCK ALDH1A3 KRT19 DHRS3 PPA2 PTTG1 REG3A TMEM59 RRBP1 CA2 NPEPL1 PKM DPP4 ISG15
KCNJ16 ACAT2 FAM3C KRT16 RPL26L1 FLNA SLC12A8 DOCK9 RBM47 CARMIL1 SLC38A2 COL5A2 CRYL1 CTSV FOXF2 LAMA4 ZNF331 RAMP1 TMX4 FOXC1 PDE10A RAB22A IFNGR1 COL6A2 ETV5
PRKAR2B IGF2BP3 GM2A LMO3 F13A1 RASGRP1 UBR7 CDC45 TMEM176B AOC1 SUB1 ENOPH1 LYPD1 YTHDF1 MCM2 NPR3 SPINT1 MAD2L1 SLC12A7 GPR183 HEXB EREG ASPM REG1A SLC39A8
CST3 CD300A TIMP1 CALU LTBP3 CTTN CD99 FKBP10 SERPINB2 BTBD3 MMP11 COMMD4 ACOT13 ERBIN F3 VCAN PLCB1 TNFSF10 MDK CRISPLD2 LRBA S100A2 TNFRSF11B GJA1 CHST1
APOBEC3B CENPE NUSAP1 ETV1 ARID5B FOXG1 PCNA PAPSS1 CTSH POU2AF1 HLA-A TIMP3 HERC5 CDH3 HES1 PIR FCGRT HLA-DOB RNASE6 MEIS2 TNIK RACGAP1 TNFAIP6 STXBP6 GAA
ITGAV FLT1 ADM IGLL1 PRR7 TES MMP14 PPARD PARVB FOXF1 PHF1 FAP LGALS2 SPARCL1 POSTN ANO1 COL3A1 AKAP7 CEBPZ NMD3 GRWD1 CHAC1 IDO1 SPAG4

Down-regulated or lower (240):
CRIP1, PON3, ELP1, PYGL, SETBP1, RPL10, TMSB15A, CCL20, WIPI1, DNAJC10, BEX1, ZNF177, MTA1, CASP2, PROM1, TFF3, USP6NL, CANT1, KRT20, SYBU, RGS13, KAZN, TUBB2A, CFD, WT1,
CYFIP2, SELENBP1, CYP4B1, PTGDS, CXCL1, SERPINA3, HSD11B2, RXYLT1, KCTD14, ATF3, MAGI1, EXPH5, UGT8, OGT, FABP1, MICAL3, RTN2, CALR, BUB3, ANXA2, RIMS3, MUC2, DCLK1, NAV3, HSPA2,
IGFBP5, MATN2, PCLO, GALNT6, TSPAN8, STX3, TIAM1, NAP1L3, EXT1, POLG2, CREG1, FAM117A, PLA2G2A, EIF4G1, SCUBE2, ZMIZ1, MCAM, MGLL, EGR3, NFE2, SLC25A46, FCGBP, AOC3, LMCD1, CTBP2,
SLPI, CTSZ, SPINK4, SCGB1D2, SYNGR2, DIXDC1, PDGFD, TGFB2, DLG5, MED1, CYCS, ZBTB18, TIMP4, PVALB, TFF1, SYT1, CXCR2, PTCH1, DMAC2L, POLR2I, RFTN1, GAB2, EHF, ARMCX2, CCN3,
LGALS4, CDKN1C, ADAMTS1, ANKRD6, PEG10, EPB41L3, DDX42, FAR2, HYOU1, NEFM, TBCB, ALDH2, FCGR3B, KLF4, SHC1, SYT17, ZIC1, PIP, EHD3, RCAN1, TGFBR3, TUSC3, RND3, UCHL1, MAGI2,
SCGB2A2, TSEN2, CAPNS1, SGCE, SORL1, FADS3, OLFM4, PCOLCE2, CXCL2, EIF5A, EGR1, SLC26A3, CEACAM1, CNN3, ASNS, IFT57, SLC27A2, SCYL2, RAB11FIP1, ARHGDIB, SCGB2A1, GPNMB, ACTR1A, CLCA1, FOSB,
SRSF1, PNMA8A, ASS1, EMP2, INA, FGF9, NPTX2, CPEB1, ID4, AZGP1, CSTA, ZFPM2, TDG, CHRDL1, EIF2S3, ATP1A2, PRPSAP1, PGD, PDCD4, EFHC1, XPO7, RAI2, ARL4A, STEAP3, CKAP4,
CRABP1, SLC6A15, ZDHHC6, TCTA, ZW10, PSAT1, NCAM1, L1CAM, SERPINB9, TRIM8, PHKA1, HPRT1, AGTPBP1, WLS, CAV1, DHRS2, HPGD, REXO2, CA4, SLC26A2, CRELD2, SEMA3C, AOX1, ZMYM2, SHTN1,
TPPP3, GALNT7, FAM171A1, NEBL, BTG1, OMD, SPINT2, CX3CR1, TUBA1A, LTF, HEPH, ZDHHC11, ANO10, EFHD1, OGN, CDO1, OLFM1, SRGN, SUSD4, NDRG4, TRIB3, FIS1, TOX3, ATP10B, CRYAB,
USP7, PADI2, CDA, GSN, DNAJC12, MKNK2, PTGER4, CCN2, CFH, PRAME, PRTN3, LSS, NMU, CHN2, GSE1

Gene list: LUC M617
